Silenced gene: VPS13A
Species: Homo sapiens
Database: CM4AI KOLF21J CRISPRi Gene Perturbation Atlas, Harmonizome

Up-regulated genes (259):
GJA5, LRRD1, SLC17A8, MRPS27, IHO1, GATA6, CFAP73, CPED1, KRT15, IDI2, CCDC14, PRR22, ISX, ENDOU, CYP1A1, APOD, ZNF567, PKHD1L1, IRX6, ASMT, H4C12, DMRTA1, MEI1, DSC2, EXD1,
ANKS4B, PDZD7, TDRD10, TSC22D1, IL21R, TRPM8, SPAG6, NEUROD1, PRICKLE4, TYR, GARIN1A, NOD2, H2AC8, SLCO1A2, MUC13, FGD4, NANOS2, SLC25A34, ACY3, EGFLAM, ZDHHC6, DKK1, DCAF5, GALR1, CELF6,
PTTG2, CTPS2, HS2ST1, MAF, ZNF211, POTEI, KMO, ALG5, PRR29, SNIP1, CCDC82, PIRT, PNMA8C, SLC52A1, GRIN3A, BARX1, MYBPHL, ANXA13, TDRD1, HBA2, OR2AG1, GPAT2, SLC29A3, R3HDML, PDK4,
KANK1, ERVW-1, SGSH, SCARF1, RSAD2, ANO3, NR2F2, HBA1, C1QL2, LCP2, CA7, E2F3, CDK11B, CCNP, IP6K3, A3GALT2, VARS1, HES3, NMUR2, GPR26, LAMB3, ADAP1, CD96, TEX53, BGN,
ZNF69, PDF, LRRC32, MYL4, KLF9, MMP28, SENP2, NFASC, SPMIP11, LYPD5, PPFIA4, COXFA4L2, NPFFR1, CELA3A, CALHM6, PDZD9, NOTCH3, ZNF479, GPR52, NPIPA9, MAP3K13, VPS54, LGALS7B, RPGR, C11orf16,
B4GALNT1, STMN4, TTLL9, GLRA3, TAS2R19, DEPP1, NANOS3, SLC6A3, SPAAR, SAPCD1, TBC1D10C, GAL3ST4, SAMSN1, FADS6, EPCIP, H4C16, MESP1, FAM3D, INHBC, ZNF148, MUC4, ZNF732, EFHC2, SMIM31, SLC2A3,
SLC22A7, TRAF3IP3, SH3D19, AWAT1, SLC4A9, ELFN2, FCGR2A, MAGEB2, AKT3, SPMIP3, MUC1, ASB14, PRSS54, CCNB1, OPTN, PTPRZ1, OC90, CCNB3, FNDC9, SPINK4, GAL3ST2, SLC35G5, ANKRD42, ZNF595, CDC20B,
LIPH, GRM7, ZMYND11, TRIM10, CARD18, PRH1-TAS2R14, CD48, BTK, FCER1G, TCL1B, ERMAP, PCDHGA6, VN1R1, ARL5C, SHCBP1L, ALKBH8, TSPAN32, PCDHA2, RDH8, MYOT, SPINK14, TSC22D2, LANCL3, APOL1, CES4A,
IDO1, TPTE, NRSN1, LTB4R, LAMP3, ODAPH, CNST, ZNF534, TUBA3C, EFCAB3, AVP, TCF21, PTGS1, HIGD1C, ITGA7, URAD, CCDC121, ADGRL3, GPR62, HLA-DMB, KCNA7, CCER2, AMER2, LEP, FGF16,
HEPHL1, CATSPERT, H2BC1, SYT5, MR1, CYP3A43, FPR2, SDR9C7, RASD1, SPDYE11, FCN3, CA12, ADH1A, MRC1, ARHGEF33, TGM2, PIK3C2G, RASD2, NPR3, FAM240A, FANCD2, RASA4, ACTR3C, IMPG1, ASCC1,
SPMIP9, F13B, CXCL2, ZNF831, MYH7B, KCND3, DNAH8, CCT6B, BMP8B
